CPC008 MCF7 6H-BRD-K53780220-10.0
Homo sapiens, Enrichr library LINCS L1000 Chem Pert

Set type: genes differentially expressed after treatment with a drug or compound
Resource: https://clue.io/

Up-regulated or higher (47):
- NR0B1 (nuclear receptor subfamily 0 group B member 1)
- ZNRF4 (zinc and ring finger 4)
- EID1 (EP300 interacting inhibitor of differentiation 1)
- ADH5 (alcohol dehydrogenase 5 (class III), chi polypeptide)
- FGFR3 (fibroblast growth factor receptor 3)
- NRF1 (nuclear respiratory factor 1)
- KIF22 (kinesin family member 22)
- ENTPD4 (ectonucleoside triphosphate diphosphohydrolase 4)
- DDR2 (discoidin domain receptor tyrosine kinase 2)
- ALDH1A2 (aldehyde dehydrogenase 1 family member A2)
- ZNF83 (zinc finger protein 83)
- CCT8L2 (chaperonin containing TCP1 subunit 8 like 2)
- AURKA (aurora kinase A)
- HBB (hemoglobin subunit beta)
- HTRA2 (HtrA serine peptidase 2)
- APBB2 (amyloid beta precursor protein binding family B member 2)
- CARMIL1 (capping protein regulator and myosin 1 linker 1)
- AHCYL2 (adenosylhomocysteinase like 2)
- HTR5A (5-hydroxytryptamine receptor 5A)
- HNRNPA3 (heterogeneous nuclear ribonucleoprotein A3)
- ATAD2 (ATPase family AAA domain containing 2)
- SMNDC1 (survival motor neuron domain containing 1)
- ATP6V0A1 (ATPase H+ transporting V0 subunit a1)
- ACOT9 (acyl-CoA thioesterase 9)
- ANK2 (ankyrin 2)
- ABCA3 (ATP binding cassette subfamily A member 3)
- CACNA1I (calcium voltage-gated channel subunit alpha1 I)
- EFNA4 (ephrin A4)
- ELF4 (E74 like ETS transcription factor 4)
- ITIH4 (inter-alpha-trypsin inhibitor heavy chain 4)
- CPNE6 (copine 6)
- DPM2 (dolichyl-phosphate mannosyltransferase subunit 2, regulatory)
- RECK (reversion inducing cysteine rich protein with kazal motifs)
- ENSA (endosulfine alpha)
- CTAG2 (cancer/testis antigen 2)
- PMP22 (peripheral myelin protein 22)
- IER3IP1 (immediate early response 3 interacting protein 1)
- AP1S1 (adaptor related protein complex 1 subunit sigma 1)
- ZNF91 (zinc finger protein 91)
- ARHGEF4 (Rho guanine nucleotide exchange factor 4)
- EPS8 (EGFR pathway substrate 8, signaling adaptor)
- ZNF821 (zinc finger protein 821)
- KNL1 (kinetochore scaffold 1)
- CLN8 (CLN8 transmembrane ER and ERGIC protein)
- NPAS2 (neuronal PAS domain protein 2)
- GHR (growth hormone receptor)
- PHC1 (polyhomeotic homolog 1)

Down-regulated or lower (66):
ACO2, ADCY2, AMDHD2, ANKRD12, ARHGAP28, ASIC2, ATP2B3, ATRX, BABAM2, BGN, BLMH, BRD3OS, BZW1, C2CD2, C3, CA12, CALM1, CASC3, CASKIN2, CD4, CD81, CD86, CHST3, CLN3, COG7,
CROCC, CYLD, DRAP1, EP300, EVL, FAM13A, FBXO9, FCER1G, FKBP4, FUT3, GDPD5, GOSR1, HRH3, HROB, IL21R, JADE2, JMJD6, KEAP1, KLHL21, KXD1, MAP2K5, MARS1, MMP1, NPEPL1, NRG1,
OR10J1, P4HA2, PKLR, PPIL2, RAB31, REEP4, RFC2, RFX5, SOX11, ST7, TMCO1, TMEM97, TRAM2, USP14, ZNF586, ZSWIM1
